# BRD-A51410489_-666_A375_6.0_h_10.0_um

Organism: Homo sapiens
Source: Harmonizome dataset LINCS L1000 CMAP Signatures of Differentially Expressed Genes for Small Molecules
Set type: small molecule perturbation
Association: gene-small molecule associations by differential expression of gene following small molecule perturbation
Measurement: gene expression by L1000 assay

Increased expression (16):
1060P11.3, ACSL1, ACTN1, ALOX5, CCL19, CYP1B1, DNAJA1, FGF13, GZMK, HLA-DQA1, IL6ST, LCN2, QPCT, S100A8, SUV39H1, TACSTD2

Decreased expression (17):
IGHD, SCG2, ID3, BEX3, THBS1, FABP1, ABCA1, SPINK1, IGFBP5, PCK1, IGKV1-5, SELENOP, PTN, CPT1A, ANGPTL2, ROBO1, SFRP4
